# Expression In Drosophila S1 Line Encoding Toxic Repeat-Containing dsRNA GSE42910

Organism: Mus musculus
Source: Enrichr library HDSigDB Mouse 2021
Set type: gene signatures collected for Huntington's disease research
Resource: https://www.hdinhd.org/

Genes (201):
Pck1, Gen1, Celf5, Riox1, Rnf128, Nup210, Kdsr, Myo1c, Fzd1, Acyp2, Epc1, Frmpd4, Mapk8, Ddo, Higd1a, Snap91, Dut, Ldhb, Slc2a3, Hpd, Slc18a1, Ldhc, Piga, Pck2, Egfl7,
Spdef, Mov10, Gldc, Aldh1l2, Prim2, Picalm, Map3k13, Rnf130, Oplah, Ntm, Rsph1, Rnf148, Grik2, Tada2a, Ccna1, Rasl10a, Arsi, Ift56, Sars2, Mpv17l2, Gcdh, Park7, Morn5, Fam135b, Srsf3,
Fam135a, Ctrb1, Riox2, Hsp90b1, Casz1, Srek1, Lyzl1, Pfdn2, Ints12, Dgki, Abcc4, Fzd2, Pabpn1, Ndor1, Ldhal6b, Impa2, Aptx, Slc3a1, Gtf2a2, Srsf7, Grik1, Capn9, Fhod1, Uros, Slc24a4,
Aurkc, Aldh1l1, Dao, Rrad, Use1, Rnf149, Nup210l, Ggact, Crot, Pglyrp2, Kcnj2, Ctdsp2, Ralb, Mthfd2, Slc26a11, Ctr9, Tbxas1, Glb1l, Srsf11, Add2, Engase, Pglyrp1, Rnf133, Mthfd2l, Tdg,
Iglon5, Uqcrh, C2cd3, Zfand5, H2ac21, Celf6, Slc35d2, Itga4, Higd1b, Pglyrp3, Add3, Glb1, Arsb, Dhrs11, Fzd7, Mthfr, Ninj1, Opcml, Pgghg, Cpb1, Cyb5r4, Mapk9, Agpat4, Smarce1, Mef2c,
Add1, Cd109, Abat, Prdx6, Rnf150, Dipk2a, Rap1gap2, Hgd, Helq, Cln3, Dscaml1, Chtf18, Sema5b, Pglyrp4, Alpl, Sord, Myo1h, Acp7, Kcnk18, Ndc80, Slc18a2, Adck5, Agpat3, Sema5a, Rin2,
F10, Zdhhc6, Tmlhe, Ampd2, Abcg2, Itga9, Lsamp, Fasn, Rala, Ldha, Gnpnat1, Ctdsp1, Dscam, Bbox1, Cyp27a1, Klhl17, Ccna2, Rasl10b, Sarm1, Slc35d1, Dgkz, Mapk10, Hsdl1, Apaf1, Asrgl1,
Jagn1, Nubpl, Heatr1, Slc25a35, Arsj, C4b, Coq4, Mef2a, Epc2, Slc25a34, Apmap, Rem1, Mef2d, Serhl, Rgn, Ctdspl, Hpgd, Lyzl4, Higd1c, Ciao1, Slc2a1, Plekhn1, Psat1, Mad2l1, Lalba,
Pip5k1a

Study: GSE42910
